Organism: Homo sapiens
Source: Enrichr library Sciplex Drug Perturbation Signatures 2025
Set type: genes differentially expressed after treatment with a drug or compound
Resource: https://jaspar.elixir.no/

Up-regulated or higher (499):
AARS2, ABHD3, ABHD5, ACIN1, ACSL3, ACTG1, ACTN4, ADAMTS6, ADD1, AFF1, AFTPH, AGAP1, AK1, AKAP8L, ALDH18A1, ALKBH4, ALMS1, ANGPTL4, ANK3, ANKLE2, ANKRD12, ANKRD28, ANTXR2, ANXA1, ANXA11,
AP3D1, API5, APRT, AQR, ARAP3, ARHGAP24, ARHGEF12, ARHGEF2, ARHGEF3, ARID4B, ARL5A, ARMC8, ARPC5L, ASAP1, ASF1B, ASH1L, ASH2L, ASPH, ASPM, ATG5, ATG7, ATG9A, ATP11B, ATP5MC3, ATP8B2,
ATXN7L1, BACH2, BAZ1B, BCAT1, BCL2L1, BCL2L12, BCLAF1, BCOR, BDP1, BFAR, BICD1, BLMH, BOD1L1, BRAF, BTN3A3, CABIN1, CALM2, CALN1, CAPZB, CBFA2T2, CC2D1A, CCDC32, CCM2, CCT2, CD151,
CD59, CDC14A, CDCP1, CDH12, CDK5RAP2, CDKAL1, CENPB, CENPP, CFH, CHAF1A, CHD1, CHD7, CHST11, CHSY1, CLASP2, CLIC1, CLYBL, CMBL, CNKSR3, COL21A1, COMMD1, COPB2, COQ4, COX4I1, COX6B1,
COX6C, COX7C, CPEB1, CPEB3, CPQ, CPSF7, CREBBP, CRELD1, CSMD1, CSNK1A1, CTBP2, CTDSPL2, CTSB, CTTN, CUX1, CYB5B, CYRIB, DCP1A, DDIT4, DEK, DENND4A, DGKH, DHCR7, DHRS3, DLGAP3,
DLGAP4, DMWD, DPY19L3, DST, DYRK1A, EAF1, EGFL7, EIF2S3, EIF3G, EIF3K, EIF4E, EIF4G1, EIF4G3, ELF2, ELF4, ENO1, EPB41, EPC1, EPM2AIP1, ETF1, EVL, F8, FAM120B, FAM13A, FAM193B,
FAR1, FAU, FBXL20, FBXO46, FBXW11, FDPS, FDXR, FEM1B, FEM1C, FER, FNBP4, FOXRED1, FRYL, FSCN1, FTL, FUS, FXYD5, FYCO1, G3BP1, GAB2, GAPDH, GBE1, GCLM, GCN1, GDNF,
GFPT1, GINM1, GMDS, GNAI3, GNAS, GPBP1L1, GPHRA, GSK3B, GTSF1, H2BC8, H4C8, HBG1, HBG2, HCFC1, HECTD1, HECTD4, HERC1, HIC2, HMBOX1, HMGA1, HNRNPU, HSDL2, HSPA4, IKZF1, IL16,
IL23R, IMMP2L, IMMT, INIP, INTS9, IQCB1, IQGAP2, IREB2, ITGA5, JAK2, JMJD1C, JUP, KCMF1, KEL, KHDRBS1, KHSRP, KIAA0232, KLHDC4, KMT2C, KPNA6, KRIT1, KRT18, LAMP2, LAPTM4B, LAPTM5,
LBR, LCA5L, LDHA, LETMD1, LMAN1, LMBR1, LMNA, LOC112694756, LRP12, LUC7L3, LYPLAL1, MACC1, MACO1, MAGI3, MAN1A2, MAP1B, MAP2K1, MAP2K4, MAP4, MAPK1, MARCHF3, MARCHF7, MBOAT7, MCL1, MCM3AP,
MCU, MDN1, MECP2, MED15, MGA, MGRN1, MLLT10, MLXIP, MORF4L2, MOSMO, MPG, MPRIP, MRPS18B, MSH3, MSI2, MTBP, MTCH2, MTG2, MTIF2, MTREX, MUC1, MYCBP2, MYO16, MYO3B, N4BP2L2,
NACC2, NAP1L1, NAP1L4, NASP, NCAM2, NCOA1, NDUFAF6, NDUFS5, NEMF, NETO2, NFAT5, NIBAN1, NONO, NRIP1, NSMAF, NT5M, NUDT3, NUP153, NVL, OCIAD1, OLA1, P4HA1, P4HB, PAFAH1B2, PAN3,
PARD3, PARD3B, PCNT, PDE4A, PDIA6, PDLIM5, PDS5B, PDSS2, PEAK1, PFN1, PGK1, PHACTR2, PHAF1, PHB2, PHF19, PHF20, PHGDH, PHKA2, PIGC, PIGL, PIK3C2A, PIK3CB, PIP5K1A, PKM, PKNOX1,
PLD3, PMEPA1, PNPLA8, POLA1, POLR1D, POLR2A, PPA1, PPARGC1A, PPIB, PPP3CB, PRKCA, PRKCB, PRPF4, PRPF40A, PRRC2C, PSMA5, PSMD3, PSME3IP1, PTH2R, PTP4A2, PTPN1, PTPN7, RABEP1, RACK1, RAD51C,
RAD54L, RAI14, RASSF3, RBM39, RBM6, RCOR3, RFWD3, RHOBTB3, RHOC, RIOK3, RNASEH1, RNF19A, RNF2, RNF217, RNF38, RORA, RPL11, RPL19, RPL26, RPL3, RPL30, RPL32, RPL35, RPL35A, RPL37,
RPL37A, RPLP0, RPLP1, RPN2, RPRD1B, RPS12, RPS2, RPS27A, RPS3, RPS3A, RPS6, RPS6KA3, RPS8, RPTOR, RTN3, SAMD4B, SART3, SCD, SEPTIN7, SET, SFMBT2, SFTPA2, SH3BGRL3, SH3GL1, SKP1,
SLC25A12, SLC33A1, SLC38A1, SLCO2B1, SLMAP, SMARCA4, SMARCC2, SMC4, SMCHD1, SMIM14, SNAP23, SNRPA, SON, SPIRE1, SRGAP2C, SRP68, SRPK1, SRSF1, SRSF4, SS18, SSBP1, SSBP2, ST3GAL2, STAG2, STAM,
STAM2, STAU1, STEAP1B, STT3B, STXBP5, STYXL1, SUMF1, TAC4, TANC2, TANGO2, TAOK1, TAPT1, TBC1D23, TBC1D31, TBC1D32, TBCA, TBL1X, TCF12, TESK2, TET3, TFPI, TLN1, TMEM192, TMEM245, TMEM41A,
TMEM59, TNIK, TNK2, TNNT1, TOP1, TOP2B, TOR1AIP2, TPT1, TRIB3, TRIM28, TRIM37, TRPC1, TRPS1, TTL, TUBB6, TULP4, TUSC3, TXLNG, TYW1B, UBE2D3, UBTF, USP47, USP6NL, VAPA, VEPH1,
VIM, VPS13B, WDPCP, WDR70, WEE1, WIPI2, WRN, WSB1, XPO4, YTHDF3, YWHAB, YWHAE, ZBTB20, ZC3H13, ZC3H6, ZCCHC7, ZEB2, ZFAND6, ZMYM4, ZNF397, ZNF445, ZNF587, ZNF627, ZNF638

Down-regulated or lower (500):
MRTO4, RELN, SLC25A42, TMEM165, DDOST, TSC22D2, TBCE, RNF24, PTPRA, HNRNPR, KMT5B, MBD5, FAM120A, SRRM2, AP3B1, RALGAPA1, ZNF33A, RCC1L, NUCKS1, ZFYVE28, ERBIN, ST6GAL1, TMEM127, RTN4, SNX9,
OSBP, NSMCE2, NUP155, AHCYL2, IPO9, SMYD3, ARHGAP21, SHCBP1, CHCHD3, ELP2, RFC2, SOS1, TNPO3, ABCC4, ATP2A2, ZC3H4, FBXL13, CDK8, GNL2, GATA1, TM9SF2, HIVEP1, TFF1, UFD1, TEX10,
PITPNA, USP9X, NEK1, DHX15, SSH2, ATP6V0A1, CEP85L, THADA, RPS29, PPP4R3A, XRN2, CANT1, POGZ, AGFG1, FAM13B, KIF2A, COX5B, PFKP, UBE4B, UBR3, ZNF718, BMP2K, CDKL1, KIF20B, NUP160,
ZCCHC10, PLOD1, UGCG, SLC25A1, FBXO34, MED13, KIFBP, SFPQ, AHI1, PDZD8, ZFPM2, TAF15, RFX3, SLC25A37, MMS22L, PPP1R9B, F2RL3, XRCC5, NCAPD2, TENT2, ADGRE5, TMEM87A, SDHC, NAA25, SRPK2,
NSD1, FNDC3B, CREB1, CNST, NSUN2, COMMD10, SERBP1, FAM168A, TRPC4AP, UBXN2A, KLHL22, ADGRB3, NPRL3, CNBP, DENND1A, NFX1, NUFIP2, CARHSP1, NAA11, MYO1D, TOP3A, ITGB5, SAMSN1, ADGRV1, PDE3B,
FNDC3A, SLC39A9, DRC8, MAP3K14, RICTOR, RAD9A, MMAB, SIK3, LPIN1, CFLAR, SERPINB9, LARP1B, CNTNAP2, CEP135, IGF1R, DNMT1, GART, ARID1A, UBXN4, TMEM168, MAPKAP1, PPM1E, HEATR1, TFRC, ANKRD17,
NRF1, CRLF3, STAT6, MZF1, NUP205, PIKFYVE, DNAJB6, FHIT, OSBPL9, WDR45, TXNL1, NUP210, DCHS2, KMT2E, TRRAP, TFDP2, MATR3, AARS1, LDLR, GMCL1, CLSPN, ELOVL5, CHD9, UBE2Z, ZNF292,
WDR4, ST8SIA6, PELI1, GCLC, DNAJC11, RERE, VPS29, DHX9, REPS1, TRAPPC9, MYO18B, SQLE, MPZL1, PHACTR4, RNF168, HSP90B1, SEC13, RUFY2, PITRM1, PSMB3, OGDH, AFG2A, COG5, DNMT3B, RAP1B,
BLTP2, LARS2, ZFC3H1, MPHOSPH9, SEMA4B, MINK1, MAPK9, TUT4, RABL6, YES1, RABEPK, RSRC1, ZNRF1, PUM1, EEF1D, DOCK8, RNF169, PPP2R5A, REEP3, ARL8B, RNF213, ORC4, TMEM131L, MAP3K5, MSN,
ARHGAP11B, AFG3L2, EIF4B, STAU2, ZRANB3, RPS5, CISD1, XPO6, PRKAA1, N4BP2, YAF2, UBE2Q2, MRPS25, ADAMTS14, MCAM, KIAA1328, TET1, VWDE, BLTP3A, ACSL4, MBD4, ZMYND8, RABGAP1L, ACSS2, RPS6KA5,
SBNO1, CHD4, THRAP3, ASCC1, AIG1, WDR12, CTCF, SYNRG, PLCL1, EPRS1, PRPF38B, FAM178B, MAPKAPK5, FRRS1, CMIP, TPD52L1, ADIPOR2, GMPR, NFATC3, ITSN2, KLHDC10, ARRB1, BRIP1, FAM171A1, ATP5F1B,
RPSA, PHF3, CARS1, MACF1, WDR33, ACSM3, ITFG2, GOLGA4, ITFG1, RHCE, HIP1, BRD4, SUSD6, CEP85, FLOT2, CSPP1, SLC71A2, PIGK, GATAD2B, EEFSEC, FARP2, ADAMTS3, PRC1, GPC5, MBNL1,
RAB3GAP2, R3HDM1, NCAPG2, RASA2, DDX54, CDC42SE2, ANK1, WDR44, VPS13D, PTGER3, DNAJC6, MTHFR, WWOX, IFT56, HSPD1, GAPVD1, SIK2, RAD17, ARFIP1, STRN3, TTC7B, RSRC2, SZRD1, ADAM10, NGLY1,
RC3H1, PDIA4, HBS1L, PTEN, CLASP1, TNKS, TGOLN2, TMEM131, NLN, YARS1, ATP11C, TMEM135, SCFD2, FBXO17, DHX36, APBA2, ESRRB, SSBP3, UBN2, ARL15, AGPS, PRELID2, HSP90AA1, ACLY, EGLN3,
ECPAS, GATAD2A, E2F3, RNF157, MAP3K3, ATP1B3, JARID2, RLF, PDSS1, TRMU, UVRAG, RUNX1, AATF, TET2, GTF2F2, SMAP1, RCOR1, SLC25A21, GDA, GALNT10, TCF3, CTR9, DSTYK, ABL2, REV3L,
SCFD1, PHTF1, UNK, TFCP2, GORASP2, RBBP6, DOCK11, NFIA, RPL12, RCC1, CAMKMT, POM121C, ZDHHC14, MAPDA, ABHD2, TRIT1, SUPT3H, STARD3, MEIS2, RFX2, FBXW7, APIP, PPP3CA, ERMAP, CLIP1,
UBR2, AGO2, RAB28, ERI3, TOX4, VCL, PTK2, FAM193A, TENM1, SHLD1, PALB2, JAK1, MTDH, NUP214, SIPA1L1, LRP6, LRBA, ENSA, PFKFB3, GNGT1, WTAP, MINDY3, ATF7IP2, RAD54L2, DLG1,
B4GALT1, TNFAIP8, UBR1, OGT, RHOT1, SAFB, SF3B2, ADAT2, ACADM, TTLL10, MAGT1, JUND, UBE2L3, NAA15, EXOSC1, PLEKHA5, STAT5A, PRPSAP2, TYK2, NUP98, INTS7, CTNNBL1, HLCS, USP24, TAF12,
SMARCC1, AMBRA1, FNBP1, NIPSNAP2, NDUFA10, ANKRD27, SND1, RRAS2, TPM3, UBE3A, COPA, SSRP1, GDI2, ITGB1, EPS15L1, NRDC, LRPPRC, PUS7, GSE1, NMU, NCKAP1, ZNF83, MEF2C, ZNF394, GPR107,
RPLP2, TBCK, KDM5A, WARS1, SACK1D, NLK, ARHGAP35, RC3H2, ROCK1, SIL1, KCTD11, SHTN1, RNF145, FANCA, TGFB1, INPP5B, SLC39A11, IGF2BP2, PRKDC, SF3B1, MICU1, CNOT10, BRWD1, NUP54, SELENOI

Set: K562 MLN8054 10NM 24H
